Set: BRD-K09499853_KU 0060648 trihydrochloride_A375_24.0_h_10.0_um
Species: Homo sapiens
Database: Harmonizome dataset LINCS L1000 CMAP Signatures of Differentially Expressed Genes for Small Molecules
Set type: small molecule perturbation
Association: gene-small molecule associations by differential expression of gene following small molecule perturbation
Measurement: gene expression by L1000 assay

Increased expression (159):
1060P11.3, ABCA1, ACKR3, AHNAK2, AKR7A3, ALDOC, ANKRD10, AREG, ARL4C, ASPH, ATM, BNIP3, BSG, BTG1, BTG2, C14orf132, CA2, CADM1, CALM1, CAMK2N1, CAPN3, CCNG2, CD24, CD55, CDH1,
CDKN1A, CEMIP, CEMIP2, CES2, CHI3L1, CLDN3, CLIC3, CPQ, CREG1, CST6, CYB5R1, CYP51A1, DHCR24, DHCR7, DIPK1A, DMPK, DPP4, DSP, DUSP4, ENO2, EPHX1, F11R, FAM50A, FDFT1, FDPS,
FGG, FYCO1, GAS6, GDI1, GEM, GLRX, GLS, GPNMB, GREM1, GRN, GSDMB, GSN, H1-2, H2AC6, H2BC12, H2BC12L, H2BC21, H2BC5, H3C10, HBP1, HMGCR, HMGCS1, HSPA6, ID4, IDI1,
IDS, IFI6, IGF2R, IGFBP5, INSIG1, IRF9, ITGA3, JUP, KCNJ2, KCNK3, KDM3A, LAMP2, LDLR, LDOC1, LGALS8, LPAR6, LPIN1, LSS, MAN1A1, MME, MMP1, MMP12, MSMO1, MTMR11, MVP,
MXI1, MYO1D, NCOA3, NDRG1, NEU1, NPIPB3, NR4A3, NT5E, OGA, ORAI3, ORM1, OS9, PAFAH1B1, PBXIP1, PCDH9, PCYOX1, PDE4DIP, PEG10, PLCB4, PRUNE2, PSAP, PTGS1, RAB5B, RCBTB2, RRAGC,
RUBCNL, SCD, SCG5, SCGB1D2, SCGB2A2, SERINC5, SERPINF1, SH3BGRL, SLC38A2, SLC6A8, SOX9, SQLE, STK38, THBS1, TM7SF2, TOX3, TPP1, TRAPPC6A, TRD, TRDV3, TRIM2, TTC3, TXNIP, TXNRD1, VAMP1,
VPS13B, WASHC4, WIPI1, WLS, WSB1, YPEL5, ZFP36, ZMAT3, ZSCAN18

Decreased expression (246):
SMC2 CSE1L SAP30 NUP107 IFITM2 H4C3 EMG1 LHX2 GEMIN2 USP1 MCM5 CDC42 TRIP6 TTK COL4A1 PSMB8 HMMR NME4 FAM216A HOXC6 CALD1 CENPN MCM7 IGFBP7 LPL
CDCA8 NCAPG2 RRM1 HAT1 CCNF ANXA1 TPM1 PFAS CKS1B BATF3 FSTL1 FANCI MAD2L1 TRIP13 ICAM3 VRK1 ARHGDIB SRI PIMREG RFC2 SPAG5 ACTA2 EED RGS5 PPIH
UMPS AXL RPS11 CCNA2 ECI2 IGFBP3 PDGFA BST2 KRT18 CDC25A CENPA DBF4 NUP85 TFAM MYBL2 FBXO5 CBR3 NEK2 AKR1C3 SUV39H1 SDF2L1 SRSF7 AKAP7 CENPF PCOLCE
CDKN3 PPARG RFC3 HNRNPD RFC4 ANP32E HMGB2 NDC80 CDCA3 RAD51AP1 MAK16 DEPDC1 RASIP1 ANP32B PODXL PHGDH NUSAP1 PAICS ESPL1 DSCC1 TDP1 SPC25 MOK TACC3 SKP2
APOBEC3B SORBS3 PLK4 RRM2 FHL1 CCNE1 EIF2S2 KIF18B COL4A2 MGST2 JADE2 DLGAP5 UBE2C NNMT PCLAF CYCS SKA1 MCM3 YWHAE SPDL1 POLA2 PON2 EZH2 STMN1 NUP62
PBK HMGB1 RPP30 PPIF SRSF3 PRPS2 SHCBP1 TIPIN SLC25A15 MRPL3 PDSS1 EXOSC9 UAP1 PRIM1 CCNB2 CENPM KIF4A MCM10 MELK DTL KIF23 SPATS2L BUB1 RAD51 TMPO
FEN1 LMNB1 HJURP TOP2A MT1E RPP25 MYCBP ASF1B CDK1 KIF14 DCK CDC6 MKI67 RPA3 AURKA ARPP19 MRPS30 TPX2 CDH2 CHAF1B MIS18A OIP5 PSPH CDKN2C GTSE1
GINS2 RNASEH2A PYCR1 BIRC5 FABP5 ALDH1A3 DNAJC9 KIF11 GINS1 ANP32A FIRRM MAGEA6 ZWILCH MAGEA3 HSPA8 RBM14 NUDT1 CDC45 KIFC1 MICALL1 CENPE TUBB ATAD2 CHEK2 NCAPH
HSPB1 SPR DDX39A ZWINT RPA2 NDC1 AURKB DNMT3B PSMC3IP LSM6 GEMIN4 MCM2 P3H2 EXO1 HSPE1 BLVRA SNRPD1 NXT1 KRT7 CEP55 TM4SF1 PARP2 NSD2 MARCKS UCK2
FOXM1 GINS3 KIF15 PLAC8 BLM POLE2 TRA2B RCN1 BRCA1 KIF20A PLK1 TRIM14 COCH PIP NMI GATM ACTN1 TYMS KIF2C HLA-DPB1 NCAPG
